# Triclosan_A-427

Organism: Homo sapiens
Source: Harmonizome dataset Tahoe Therapeutics Tahoe 100M Perturbation Atlas
Set type: drug perturbation
Association: gene-drug perturbation associations by differential expression of gene following drug perturbation
Measurement: gene expression by RNA-seq

Triclosan perturbation in A-427 cell line (Tahoe Therapeutics)

Increased expression (100):
- AREG (amphiregulin)
- HSP90AA1 (heat shock protein 90 alpha family class A member 1)
- HSP90AB1 (heat shock protein 90 alpha family class B member 1)
- PABPC1 (poly(A) binding protein cytoplasmic 1)
- NPM1 (nucleophosmin 1)
- PCBP2 (poly(rC) binding protein 2)
- RPS2 (ribosomal protein S2)
- CCNL1 (cyclin L1)
- SET (SET nuclear proto-oncogene)
- POTEF (POTE ankyrin domain family member F)
- RPS12 (ribosomal protein S12)
- LUC7L3 (LUC7 like 3 pre-mRNA splicing factor)
- ZSWIM6 (zinc finger SWIM-type containing 6)
- KTN1 (kinectin 1)
- DNAJC5 (DnaJ heat shock protein family (Hsp40) member C5)
- MYL6 (myosin light chain 6)
- BRD2 (bromodomain containing 2)
- BIRC3 (baculoviral IAP repeat containing 3)
- C6orf62 (chromosome 6 open reading frame 62)
- BCLAF1 (BCL2 associated transcription factor 1)
- PCM1 (pericentriolar material 1)
- TPM3 (tropomyosin 3)
- RPS6 (ribosomal protein S6)
- RAPGEF6 (Rap guanine nucleotide exchange factor 6)
- PPID (peptidylprolyl isomerase D)
- SFPQ (splicing factor proline and glutamine rich)
- OSBPL8 (oxysterol binding protein like 8)
- BNIP3L (BCL2 interacting protein 3 like)
- TUBA1B (tubulin alpha 1b)
- GPBP1 (GC-rich promoter binding protein 1)
- UBXN4 (UBX domain protein 4)
- SPAG9 (sperm associated antigen 9)
- KMT2E (lysine methyltransferase 2E (inactive))
- GOLGA4 (golgin A4)
- HSPA9 (heat shock protein family A (Hsp70) member 9)
- SRRM1 (serine and arginine repetitive matrix 1)
- RPL21 (ribosomal protein L21)
- B2M (beta-2-microglobulin)
- TMBIM6 (transmembrane BAX inhibitor motif containing 6)
- MSN (moesin)
- HDGF (heparin binding growth factor)
- AKAP9 (A-kinase anchoring protein 9)
- EDN1 (endothelin 1)
- PPP1R12B (protein phosphatase 1 regulatory subunit 12B)
- HNRNPA1 (heterogeneous nuclear ribonucleoprotein A1)
- EIF5AL1 (eukaryotic translation initiation factor 5A like 1)
- SMC3 (structural maintenance of chromosomes 3)
- KDM2A (lysine demethylase 2A)
- HSPD1 (heat shock protein family D (Hsp60) member 1)
- ARF4 (ARF GTPase 4)
- HOMER1 (homer scaffold protein 1)
- P4HA1 (prolyl 4-hydroxylase subunit alpha 1)
- NSUN6 (NOP2/Sun RNA methyltransferase 6)
- SLMAP (sarcolemma associated protein)
- RFX3 (regulatory factor X3)
- RB1CC1 (RB1 inducible coiled-coil 1)
- CCT6A (chaperonin containing TCP1 subunit 6A)
- PSMA7 (proteasome 20S subunit alpha 7)
- UBA6 (ubiquitin like modifier activating enzyme 6)
- UACA (uveal autoantigen with coiled-coil domains and ankyrin repeats)
- ZFYVE16 (zinc finger FYVE-type containing 16)
- SCFD1 (sec1 family domain containing 1)
- HMMR (hyaluronan mediated motility receptor)
- CSNK1A1 (casein kinase 1 alpha 1)
- MRPL51 (mitochondrial ribosomal protein L51)
- CLDND1 (claudin domain containing 1)
- KMT2C (lysine methyltransferase 2C)
- RABGGTB (Rab geranylgeranyltransferase subunit beta)
- HNRNPR (heterogeneous nuclear ribonucleoprotein R)
- MYADM (myeloid associated differentiation marker)
- ANKRD36 (ankyrin repeat domain 36)
- SHC1 (SHC adaptor protein 1)
- CBX5 (chromobox 5)
- RLF (RLF zinc finger)
- MT2A (metallothionein 2A)
- KPNA4 (karyopherin subunit alpha 4)
- HTATSF1 (HIV-1 Tat specific factor 1)
- PSMD11 (proteasome 26S subunit, non-ATPase 11)
- CEP70 (centrosomal protein 70)
- STAT1 (signal transducer and activator of transcription 1)
- PFN1 (profilin 1)
- ENO1 (enolase 1)
- ANKRD17 (ankyrin repeat domain 17)
- BTBD10 (BTB domain containing 10)
- YTHDC1 (YTH N6-methyladenosine RNA binding protein C1)
- ZFP36L1 (ZFP36 like 1 zinc finger CCCH-type)
- ALG13 (ALG13 UDP-N-acetylglucosaminyltransferase subunit)
- SYNE2 (spectrin repeat containing nuclear envelope protein 2)
- NRDC (nardilysin convertase)
- SSRP1 (structure specific recognition protein 1)
- CEP152 (centrosomal protein 152)
- SLC2A3 (solute carrier family 2 member 3)
- MARCHF4 (membrane associated ring-CH-type finger 4)
- HMGCS1 (3-hydroxy-3-methylglutaryl-CoA synthase 1)
- PPIL4 (peptidylprolyl isomerase like 4)
- PA2G4 (proliferation-associated 2G4)
- NDRG1 (N-myc downstream regulated 1)
- RPS17 (ribosomal protein S17)
- RBM12 (RNA binding motif protein 12)
- DNAJA1 (DnaJ heat shock protein family (Hsp40) member A1)

Decreased expression (100):
- NLGN1 (neuroligin 1)
- GAPDH (glyceraldehyde-3-phosphate dehydrogenase)
- SEMA3A (semaphorin 3A)
- ALDH1A1 (aldehyde dehydrogenase 1 family member A1)
- PDE4D (phosphodiesterase 4D)
- TMSB10 (thymosin beta 10)
- VIM (vimentin)
- AHNAK (AHNAK nucleoprotein)
- ROBO2 (roundabout guidance receptor 2)
- LRRTM4 (leucine rich repeat transmembrane neuronal 4)
- PCDH7 (protocadherin 7)
- MMP12 (matrix metallopeptidase 12)
- CUBN (cubilin)
- ACTG1 (actin gamma 1)
- DLC1 (DLC1 Rho GTPase activating protein)
- TENM3 (teneurin transmembrane protein 3)
- CELF2 (CUGBP Elav-like family member 2)
- RPL35A (ribosomal protein L35a)
- SMURF2 (SMAD specific E3 ubiquitin protein ligase 2)
- HSPA5 (heat shock protein family A (Hsp70) member 5)
- HNRNPA2B1 (heterogeneous nuclear ribonucleoprotein A2/B1)
- SCD (stearoyl-CoA desaturase)
- DST (dystonin)
- DCBLD2 (discoidin, CUB and LCCL domain containing 2)
- LMO7 (LIM domain 7)
- NHSL1 (NHS like 1)
- TAS2R14 (taste 2 receptor member 14)
- FUS (FUS DNA/RNA binding protein)
- ERC1 (ELKS/RAB6-interacting/CAST family member 1)
- PTMA (prothymosin alpha)
- MKI67 (marker of proliferation Ki-67)
- CLDN1 (claudin 1)
- KPNB1 (karyopherin subunit beta 1)
- DPYD (dihydropyrimidine dehydrogenase)
- CCND1 (cyclin D1)
- TMEM123 (transmembrane protein 123)
- LOC112694756 (uncharaterized LOC112694756)
- RPLP1 (ribosomal protein lateral stalk subunit P1)
- SMYD3 (SET and MYND domain containing 3)
- MTAP (methylthioadenosine phosphorylase)
- ERBB4 (erb-b2 receptor tyrosine kinase 4)
- GNB1 (G protein subunit beta 1)
- PDGFC (platelet derived growth factor C)
- BCHE (butyrylcholinesterase)
- ZNF217 (zinc finger protein 217)
- CANX (calnexin)
- IFIH1 (interferon induced with helicase C domain 1)
- CXADR (CXADR cell adhesion molecule)
- CTNNA1 (catenin alpha 1)
- H1-0 (H1.0 linker histone)
- VCL (vinculin)
- ADGRG6 (adhesion G protein-coupled receptor G6)
- PGK1 (phosphoglycerate kinase 1)
- ITGB1 (integrin subunit beta 1)
- LPP (LIM domain containing preferred translocation partner in lipoma)
- GNAS (GNAS complex locus)
- ZNF804A (zinc finger protein 804A)
- ANKRD28 (ankyrin repeat domain 28)
- MYL12B (myosin light chain 12B)
- RIMS2 (regulating synaptic membrane exocytosis 2)
- IMMP2L (inner mitochondrial membrane peptidase subunit 2)
- PRKDC (protein kinase, DNA-activated, catalytic subunit)
- CMIP (c-Maf inducing protein)
- EHBP1 (EH domain binding protein 1)
- VTI1A (vesicle transport through interaction with t-SNAREs 1A)
- NSD2 (nuclear receptor binding SET domain protein 2)
- LARP1 (La ribonucleoprotein 1, translational regulator)
- RPS24 (ribosomal protein S24)
- ERRFI1 (ERBB receptor feedback inhibitor 1)
- KDM3A (lysine demethylase 3A)
- PITPNC1 (phosphatidylinositol transfer protein cytoplasmic 1)
- EDARADD (EDAR associated via death domain)
- RBM39 (RNA binding motif protein 39)
- MARCHF6 (membrane associated ring-CH-type finger 6)
- HNRNPD (heterogeneous nuclear ribonucleoprotein D)
- TBL1XR1 (TBL1X/Y related 1)
- ANKRD12 (ankyrin repeat domain 12)
- KCNQ5 (potassium voltage-gated channel subfamily Q member 5)
- RPL38 (ribosomal protein L38)
- RAB1A (RAB1A, member RAS oncogene family)
- KLF6 (KLF transcription factor 6)
- XPO1 (exportin 1)
- RPL4 (ribosomal protein L4)
- MGAT4C (MGAT4 family member C)
- HSPB1 (heat shock protein family B (small) member 1)
- CMSS1 (cms1 ribosomal small subunit homolog)
- AGAP1 (ArfGAP with GTPase domain, ankyrin repeat and PH domain 1)
- PARK7 (Parkinsonism associated deglycase)
- VMP1 (vacuole membrane protein 1)
- DYNC1H1 (dynein cytoplasmic 1 heavy chain 1)
- SYT1 (synaptotagmin 1)
- UBTF (upstream binding transcription factor)
- HDLBP (high density lipoprotein binding protein)
- DDX17 (DEAD-box helicase 17)
- SLC38A1 (solute carrier family 38 member 1)
- MED13L (mediator complex subunit 13L)
- TEAD4 (TEA domain transcription factor 4)
- PPP6R3 (protein phosphatase 6 regulatory subunit 3)
- MAP4 (microtubule associated protein 4)
- ARL6IP1 (ARL6 interacting reticulophagy regulator 1)
